RET KO MOUSE GSE32093 SAMPLE 1441
Mus musculus, KEA3, kinase perturbations GEO library

Content: genes that change after a single kinase is perturbed (GEO study)

Genes (290):
Gm4076, Prc1, Mars1, Atf1, Supt16, Zfp691, Cxcr4, Insig1, Zmpste24, Snord47, Slc25a5, Kdm2b, Gm3373, Eif2s3y, Mcm3, Pin4, Bex4, LOC100045848, Ctbp1, Anp32b, Slc7a6, Ei24, Bex1, Cdh1, Pdgfc,
Cct6a, Col18a1, Zgrf1, Aldh1a2, Timm23, Pole, Hnrnpu, Aars1, Hpcal1, Fhl1, Col4a1, Farsb, Cdca7l, Rap1a, Chchd4, Calb1, 2610318N02Rik, Smc4, Tcp1, Gxylt1, Ddit4, Krt8, Hsd11b2, Nop58, Zfp955a,
Rc3h1, Pls3, Nap1l4, Ctps1, Gm9790, Basp1, Trim28, Rprm, Mcm4, Btaf1, 3010003L21Rik, BC094435, Zranb2, Eif5a, Ldha, Gmps, Larp4, Dhx40, Cdc6, Cldn8, Isl1, Vim, Rpl23a, Slc25a13, Haus3,
Stk4, Sst, Hacd3, Cldn12, Pf4, Esrp1, Gm6793, Tigd3, Dcp2, Dhcr7, Hbb-bh1, Tjp1, Tuba1b, LOC100505168, Fbl, GM19586, Atp5mc3, Mrps22, Dlk1, Psmc4, Golm1, Atp6ap2, Upf1, Dnah11, Akr1b1,
Hat1, Hpgd, H2bc13, Ttc13, Pkm, Sall4, Fasn, Slc30a9, Gm14434, Mal2, Ret, Rrm2, Lmnb1, Psmd2, Ajuba, Gm11847, Trim59, Psat1, Igdcc3, Ipo11, Mak16, Mki67, Hspd1, Fam98a, Ddb1,
Gata3, Cd83, Plch1, Ccne1, Tek, Xpo1, Samtor, Ints7, Bnip3, 5830408B19Rik, Kpna2, Mreg, Nlk, Asf1b, Hsp90b1, Cyp1b1, Krt18, Hnrnpll, GM19420, Psmd12, Zfp35, Hoxb8, Hk2, Naxd, Tubb1,
Chaserr, Snrpb, Pbk, Dnaja1, Peg10, Iars1, Msmo1, Pnp, Rnf40, Anp32e, Elovl5, Rps23, Slc2a1, Commd10, Timm8a1, Ssb, Ppa1, GM20253, Ezh2, Bcat1, Cldn7, Lratd2, Ranbp1, Rexo2, Mthfd1,
Dis3, Naa15, Pmp22, Ireb2, Nsun2, Cd81, Actc1, Cdk1, Hprt1, Tpm4, Fev, Tfap2a, Eif5, Uxt, Taf13, Taldo1, Gm19579, Bend3, Pbdc1, Lin28a, Hnrnpa3, Hoxd13, Gpc1, Tex30, Uspl1,
Wasf1, Ddx3y, Mest, Morf4l1-ps1, Arhgap11a, Dnmt1, Pcna, Emx2, Rps27a, Ift74, Cpsf4, Prr13, Ppip5k2, Ptpn23, Ect2, Calr, Mtap, Lsm14b, Arg1, Pou3f3, Kpnb1, Eno3, Hoxb5os, Cdk8, Usp10,
Foxp4, Gnl3, Vwf, Rpa1, Polr2b, Hmgcs1, Cnn2, Hdgf, Cct5, LOC100505088, AU020206, Scd1, Srpk1, Rfwd3, Pacsin2, Hsp90aa1, Ahcy, Arhgap5, Idh1, Fat1, Adam12, Gpr15lg, Pgam1, Nckap1, Shcbp1,
2600001M11Rik, Pnp2, Iws1, Spsb4, Asns, Srm, Mdc1, Tomm34, Adamts20, Gga2, Fen1, Nop56, Cse1l, Tmem181b-ps, Clspn, Cpe, Slc2a3, Lbr, Dkc1, Zfp275, Nap1l1, Chordc1, Ncapg, Ppid, Ptch1,
Uso1, Pde3b, Lars1, Fnbp1l, E330027M22Rik, Idi1, Acta2, Cldn6, Fndc3c1, Eif3a, Nucleolin, Arhgdia, Pdzrn3, Tagln, Polr2l
